# Lucanthone_NCI-H661

Organism: Homo sapiens
Source: Harmonizome dataset Tahoe Therapeutics Tahoe 100M Perturbation Atlas
Set type: drug perturbation
Association: gene-drug perturbation associations by differential expression of gene following drug perturbation
Measurement: gene expression by RNA-seq

Lucanthone perturbation in NCI-H661 cell line (Tahoe Therapeutics)

Increased expression (100):
TMSB4X ITGAV NFAT5 CKAP5 BACH2 HNRNPA1 ASPH CCNL1 KMT2E ANXA1 EGLN1 TSC22D2 ANKRD11 ARRDC3 RAB6A SFTPA2 HNRNPC KDM5B MCL1 STAT1 BRD2 BNIP3 RPL21 PLPP1 AGAP1
SNX6 CCDC88A AKAP12 DSCAM SIPA1L1 KCNQ5 DHX15 CHD1 BRD4 RPL37 TENT4A B2M CNNM4 KIF11 ZC3HAV1 HS3ST5 GPBP1 GOLIM4 RLIM TENM3 RNF13 APLP2 FTL FNDC3B LUC7L3
HP1BP3 RABGEF1 ITSN2 SMG1 PNPT1 THOC2 TMF1 PARN FIP1L1 EEF1G CENPF PSMA6 YME1L1 ACSL3 MICU2 UTRN LRRC4C ZZEF1 SPTBN1 HDGF ADAM10 ZNF608 PPP3CA KCTD3 PTPN1
TCF20 LPIN1 MYH10 CSNK1A1 TP53BP1 PLEKHF2 CABIN1 FBXO42 ECT2 SOX2 CNN3 ZRANB2 CLCC1 SBNO1 SRRM2 KDM6A N4BP2L2 TGFB2 DDOST XRCC5 PRKRIP1 PPDPF ERC1 HNRNPH1 ZNF618

Decreased expression (100):
- VIM (vimentin)
- PCLO (piccolo presynaptic cytomatrix protein)
- ACTG1 (actin gamma 1)
- THBS1 (thrombospondin 1)
- CADM2 (cell adhesion molecule 2)
- COL11A1 (collagen type XI alpha 1 chain)
- GPC3 (glypican 3)
- PABPC1 (poly(A) binding protein cytoplasmic 1)
- EMP1 (epithelial membrane protein 1)
- PEG10 (paternally expressed 10)
- ERBB4 (erb-b2 receptor tyrosine kinase 4)
- RBMS3 (RNA binding motif single stranded interacting protein 3)
- CTNNA2 (catenin alpha 2)
- GAPDH (glyceraldehyde-3-phosphate dehydrogenase)
- NPAS3 (neuronal PAS domain protein 3)
- COL3A1 (collagen type III alpha 1 chain)
- HSP90AB1 (heat shock protein 90 alpha family class B member 1)
- HSP90AA1 (heat shock protein 90 alpha family class A member 1)
- ACTN4 (actinin alpha 4)
- CDK6 (cyclin dependent kinase 6)
- CSMD3 (CUB and Sushi multiple domains 3)
- HSPD1 (heat shock protein family D (Hsp60) member 1)
- SEMA3D (semaphorin 3D)
- ANXA2 (annexin A2)
- HSPA5 (heat shock protein family A (Hsp70) member 5)
- SLC38A2 (solute carrier family 38 member 2)
- CTNNA3 (catenin alpha 3)
- ROBO1 (roundabout guidance receptor 1)
- NTM (neurotrimin)
- TPR (translocated promoter region, nuclear basket protein)
- ATP5F1B (ATP synthase F1 subunit beta)
- JMJD1C (jumonji domain containing 1C)
- HDAC9 (histone deacetylase 9)
- CDH10 (cadherin 10)
- PRKDC (protein kinase, DNA-activated, catalytic subunit)
- IQGAP1 (IQ motif containing GTPase activating protein 1)
- YES1 (YES proto-oncogene 1, Src family tyrosine kinase)
- SLIT2 (slit guidance ligand 2)
- BAZ1A (bromodomain adjacent to zinc finger domain 1A)
- ERC2 (ELKS/RAB6-interacting/CAST family member 2)
- DST (dystonin)
- ZFAND3 (zinc finger AN1-type containing 3)
- SRP72 (signal recognition particle 72)
- NAP1L1 (nucleosome assembly protein 1 like 1)
- HMGB2 (high mobility group box 2)
- RPL5 (ribosomal protein L5)
- DEK (DEK proto-oncogene)
- GARS1 (glycyl-tRNA synthetase 1)
- ALDH1A1 (aldehyde dehydrogenase 1 family member A1)
- RPS16 (ribosomal protein S16)
- COL1A2 (collagen type I alpha 2 chain)
- SEPTIN7 (septin 7)
- ANK2 (ankyrin 2)
- SYT1 (synaptotagmin 1)
- YWHAZ (tyrosine 3-monooxygenase/tryptophan 5-monooxygenase activation protein zeta)
- ITGB1 (integrin subunit beta 1)
- HMCN1 (hemicentin 1)
- AHNAK (AHNAK nucleoprotein)
- IARS1 (isoleucyl-tRNA synthetase 1)
- PCDH7 (protocadherin 7)
- ADGRG6 (adhesion G protein-coupled receptor G6)
- RHEB (Ras homolog, mTORC1 binding)
- FBL (fibrillarin rRNA 2'-O-methyltransferase)
- PDE4D (phosphodiesterase 4D)
- RPL12 (ribosomal protein L12)
- FOXP2 (forkhead box P2)
- MYO6 (myosin VI)
- ZFR (zinc finger RNA binding protein)
- CCT8 (chaperonin containing TCP1 subunit 8)
- SPAG9 (sperm associated antigen 9)
- FER (FER tyrosine kinase)
- NIPBL (NIPBL cohesin loading factor)
- RPL19 (ribosomal protein L19)
- USP53 (ubiquitin specific peptidase 53)
- ZNF451 (zinc finger protein 451)
- ANXA5 (annexin A5)
- IRF2BP2 (interferon regulatory factor 2 binding protein 2)
- NUP155 (nucleoporin 155)
- SCAF11 (SR-related CTD associated factor 11)
- PPP1CC (protein phosphatase 1 catalytic subunit gamma)
- UBE2K (ubiquitin conjugating enzyme E2 K)
- ILF3 (interleukin enhancer binding factor 3)
- TEX11 (testis expressed 11)
- BTG3 (BTG anti-proliferation factor 3)
- MAP3K2 (mitogen-activated protein kinase kinase kinase 2)
- INTS13 (integrator complex subunit 13)
- ZEB2 (zinc finger E-box binding homeobox 2)
- LIN28B (lin-28 RNA binding posttranscriptional regulator B)
- ADAM9 (ADAM metallopeptidase domain 9)
- MNAT1 (MNAT1 component of CDK activating kinase)
- NF1 (neurofibromin 1)
- IPO7 (importin 7)
- HNRNPL (heterogeneous nuclear ribonucleoprotein L)
- TWSG1 (twisted gastrulation BMP signaling modulator 1)
- TPM3 (tropomyosin 3)
- BTBD3 (BTB domain containing 3)
- DACH1 (dachshund family transcription factor 1)
- CDC50A (cell division cycle 50 P4-ATPase accessory subunit A)
- STRN3 (striatin 3)
- EVI5 (ecotropic viral integration site 5)
